PSG6
Homo sapiens, Harmonizome dataset LINCS L1000 CMAP CRISPR Knockout Consensus Signatures

pregnancy specific beta-1-glycoprotein 6 (NCBI Entrez Gene Database, 5675)

Link: https://ncbi.nlm.nih.gov/gene/5675
Set type: gene perturbation
Association: gene-gene associations by differential expression of gene A following perturbation of gene B
Measurement: gene expression by L1000 assay

Increased expression (250):
KRT14, BTG3, GNAS, SST, TM4SF1, S100A2, KRT17, HSPA1A, KRT5, LYPD1, DEFB1, CLEC2B, CLTB, SLPI, EMP1, ANXA1, S100A10, XIC, RGCC, STC2, CXCL14, ID3, KLK5, CCL20, S100A7,
KRT16, AMDHD2, IFITM3, UBE2E3, ANXA3, DKK1, ATP6V1C1, S100P, CHAC1, CRABP2, MET, RELB, BCAT1, NPTX2, SIRT3, HTRA1, AKR1C2, IL1RN, IFIT1, CCL4, GPR137B, FOLR1, INHBA, ORM1, FOXG1,
GPRC5A, SPRR1B, THBS2, CSTB, LAMB3, SARS1, FGG, PI3, SPINK1, DOK5, CDKN1A, SUPV3L1, SLC7A11, CD59, KLK7, KLK10, PPP1R16B, ASS1, KRT6A, IFI44, ARG1, ISG15, DUSP11, CNBP, PTTG1IP,
C14orf132, SLC6A14, PCOLCE2, PPP1R3C, ALB, POLR2D, CALML3, GPC3, GNAI1, ERGIC2, DDA1, SPRR1A, SCGB2A1, DEFA4, PMAIP1, GPX7, SNAI2, APOB, FGA, CCDC90B, OSBPL9, MRPL18, VAMP5, INHBB, FGFR1,
SERPINB2, SH3GLB1, EMP2, AP3S1, NFATC3, COMP, TM4SF4, APOC3, IL1RAP, CLDN10, SPINK5, KRT23, MMP10, MAP1LC3B, BGN, PEA15, ATF3, ITGA6, CTSV, AFP, IVNS1ABP, TNFRSF12A, TMBIM1, REEP5, HSPH1,
RHCG, PLK2, IFI27, MDK, KRT6B, MYO1C, RBMS1, LAMC2, BMP2, ATP6V1H, SNAP23, DAD1, HIGD1A, KRT15, PEG10, PLPPR1, ADIRF, GAS2, DDIT3, TP53I3, TRIM29, EIF5B, ATOX1, COL11A1, NRBF2,
MED28, ZNF395, NSG1, LEPROT, CIAO3, PABPC3, ASAP2, GTF2B, CAV2, FERRY3, RPS27L, ANXA4, SGCE, ZIC1, ACSL4, ATP6V0B, POSTN, AKR1C1, CRK, CCK, ACD, TMEM45A, SPRR2B, LRRFIP1, LY96,
H2AC6, SPPL2B, KLHL7, CCNH, S100A9, RNF7, C21orf91, CDS2, CSRP2, ZNF281, PDGFC, EDC3, FRZB, AHSG, BBOX1, PSMA6, AKAP8, APOA1, INHBE, IFI44L, LCN2, MECOM, KCNK2, ATAD2, PTPN14,
IFITM2, PLAAT3, CX3CL1, BID, CYP4B1, LRRC15, NGRN, CLNS1A, TSG101, KCMF1, OSBPL2, TNFSF10, COL17A1, CDA, STAT3, GOLT1B, CLIC5, BRD4, DSP, PSMB5, XCL1, YWHAZ, ZNRD2, ELOC, CLC,
PDHX, FABP5, SULT1C2, MTX2, CEACAM8, CST6, GAB2, ALPP, AZIN1, ATP5F1E, CD9, SF3B1, WIPI1, ATF4, COPS7A, LYPLA1, SERPINB5, MT2A, SKAP2, YIPF5, PDCD10, GTF3A, CXCL8, PSMD4, ADGRG2

Decreased expression (250):
MAP7 PLA2G2A SFRP1 AGR2 TFF3 RPS4Y1 TFF1 MAP3K5 RARRES1 SSBP2 PROM1 XPO7 GALNT7 PBX1 MBOAT7 LYN CHGB TMEM158 APLP2 SLC25A37 CEACAM5 ALDH1A1 CLU MTCL1 TCIM
RRAGA GRIA2 CST3 SELENBP1 ZBTB20 KANK2 WDR7 TENT5C GALNT12 BASP1 TOX3 SLC5A6 ATP8A1 SPINK2 AKAP7 MFHAS1 PHACTR2 HMGB3 NID2 MS4A6A COQ8A MYB ERMP1 SCD5 SLC15A2
IGF1 COL4A5 RBPMS SLC44A4 TBC1D4 GUSBP3 ST3GAL5 GAS1 ZNF264 SYNE2 EPCAM GNA14 IKBKE SYNE1 TGM2 TBX3 PDGFRL PAN2 PTPRN2 ADCY1 LXN LMNB2 ADAMTS1 ATP2C2 CYP1A2
TSPYL1 IRF8 TXNIP TPCN1 GPRASP1 PLN PTPRD SYT1 ACTG2 PLCB4 CILP MLXIP MAOA BTG2 NKX3-1 FCGBP NR2F2 PCSK1 CCL19 GRAMD4 NOTCH2NLA PDZRN3 NTS ZBTB38 PRR11
DES CDC20 ACO1 OPHN1 NFAT5 IRS2 CYBB AMD1 PRKACB ENTPD4 SLC27A2 KCND3 PARM1 MARCHF3 NOTCH2 SIDT2 FASN CES3 CHKB CD320 GUCY2C SLC6A8 EPHX2 RHOBTB3 TLE4
HOPX PDLIM3 FAM13A C2CD5 FBP1 ZNF652 MS4A4A FBN2 PNISR INSM1 ALDH3A1 ACADVL LYZ LONP2 BCL11A MYO5C P4HTM CTSS H2AX NR2F1 COL4A6 LGR5 ABCA8 HECTD4 ZNF160
AGTR1 SPINT2 TSPAN5 PCP4 C7 KCNN2 FAM30A IFT74 NUCKS1 NBEA CLIC2 MOCOS MAN1C1 NETO2 SERPINF1 PIP5K1B CROCCP2 ATP8B1 DNAJC12 PSD3 MCF2L AMACR SRRM1 CADPS2 COBL
ELAPOR1 CERS6 SNHG14 MEG3 LY86 CXCL12 ZNF274 LUC7L3 EEF1A2 ANKRD10 GRHL2 KBTBD11 ATP8B4 TMEM63A DIXDC1 ICA1 ATP6V1D INSIG1 MLEC LDLRAP1 PNKP CD81 C3 PDIA4 CSAD
EXPH5 ECHDC2 HCLS1 PRUNE2 HNRNPL RERE SVIL ZNF175 PMP22 SORBS2 DUSP5 TMCC2 PTK2 FOCAD NRCAM CYTH1 TRIM28 CTSH MAF SLC46A3 OGDH P4HB FYB1 NANOG KRT18
MED23 DMTN SNRNP70 ADARB1 GOLPH3L ADCY9 MYLIP IMPA2 KLHDC8A NOVA1 CASP10 CDS1 UNC13B TRAF5 RAD23B CNR1 SKIC3 CPB1 TNKS PDGFRA LMOD1 LRRC37A3 DENND4C PPP1CC TPM2
